Organism: Homo sapiens
Source: Harmonizome dataset LINCS L1000 CMAP CRISPR Knockout Consensus Signatures
Set type: gene perturbation
Association: gene-gene associations by differential expression of gene A following perturbation of gene B
Measurement: gene expression by L1000 assay

Increased expression (250):
MAP7 DNAJA3 HOPX HPGD BEX3 CA2 CXCL9 CPA3 SPINK2 EIF1AY CXCL10 CHAC1 GBP1 CGA IMPA2 TMEM158 CXCL11 ADM GPR37 MTCL1 SLC6A8 NPR3 GJA1 SEL1L3 TPD52
IL32 RHOH AUTS2 RHOBTB3 PON3 MB SLC27A2 IDO1 TSPAN13 UXT ACTB PCSK1 MAP3K5 ETS2 GZMA TIMM22 KDM5D AQP3 ABLIM1 LUM RTN2 CELSR1 UGT2B17 PMP22 NDFIP1
C1QA PRDX2 COL4A5 CXCL13 SNHG14 TENT4A CYB5A RXYLT1 CASP7 CST7 SELENOP PSG5 KRT17 LAPTM4B ENPP2 RXRA SERPINE2 PERP PHACTR2 RRAGA SIK1 FAM30A KRT6A MAN2A1 LIMA1
DNAJC12 PGAM1 MKNK1 PAX6 PSMD10 MLLT3 ADAMDEC1 CALML5 REEP1 CPS1 BAG1 RNASE1 CD40 SLCO4A1 TTN FOCAD SLC16A1 CYP26B1 FBXO11 MBL2 SLC7A5 KLRK1 CLCN3 CXCL14 ANOS1
CALML3 ORC1 HDC SRSF1 NNMT TMEM14A SERPINB5 TNFSF10 CLC SERPINI1 DKK2 NCSTN TDO2 FOXF2 TPD52L1 WARS1 ALDH3A2 NQO2 SPAG6 HBD RGS13 LEPROTL1 GRIA2 HPGDS MEX3D
CPB1 PIN1 SRD5A1 DDX3Y CITED2 YME1L1 ENO3 NIT1 USP9Y TNNC1 ID2 NAP1L4 ZNF395 GZMB ABHD17B P3H2 RHOA HOXB13 ASNS BCL11B CD69 BTBD3 SOX11 ZNF750 MCTP2
SPINK4 FZD5 TENT5A SLC38A1 PPID ALOX5AP ITGAE TFAP2A LRRC31 KIF20A HMOX2 TNFAIP6 LYPD3 CREB1 AVPI1 MEST CDC6 CD8A CHN1 NVL RSAD2 KRT16 HAVCR1 RPS4Y1 COXFA4L2
DPYSL3 TMEM45A HDHD5 HMGN5 TK1 ID1 CHRNA1 FCER1A TRIM16 HINT1 CCT5 GAL LMNB2 LOXL1 HSPA5 INSM1 CHKB GUSBP3 MYL1 KRT1 CD164 PAWR PSMA1 VLDLR TNFSF4
FOXF1 EPHA4 SLC38A2 FTL BCAT2 AURKB PCSK6 CKAP4 EGLN3 COL3A1 ATXN10 SPRR1B MTARC1 PEX7 TRIP6 EZR HSPB8 FSTL1 SNRPB ADARB1 SERPING1 PXDN ACTA1 KLF4 TLE5
SI ABHD17A PLPP2 BANK1 SLC2A1 CUL1 MYBPC2 MOCOS ANP32A ARNT2 QDPR FARSA MYH3 VCAM1 CASP8 ELL2 OAZ3 LRRC15 TAGLN2 PPFIA4 CRCT1 PBX1 TNNT1 RCHY1 CALR

Decreased expression (250):
LCN2, MGP, CYP1B1, PROM1, RARRES1, SFRP1, TFPI2, MDK, NT5E, RGS4, CLEC11A, SRPX, SERPINA1, IGFBP5, UCP2, DEFB1, CXCL12, MAL, PCP4, G0S2, KCTD12, MMP7, SGCE, AKAP12, PLAT,
HMGCS1, ZNF423, TMT1A, THBS2, CFI, CNN1, CXCL8, PLLP, VCAN, PEG3, MT1X, CCL20, MT1HL1, DPEP1, MT1H, PLK1, PNMA8A, ADD3, ELK3, IDH2, OLFM4, COX7A1, MT1G, SERINC5, SERPINA3,
LAMC2, COL14A1, RELN, ASRGL1, SQLE, SMS, PLCB1, MT2A, MT1E, CDH2, ANPEP, PITX3, PDCD4, IL1R1, RAMP1, LAMB1, C7, PLN, AKT3, NCAM1, GOLGA8A, SRGN, CDKN1A, INAVA, TM4SF1,
ALDH1A3, AREG, NFIB, ARMCX1, TCN1, ASAP2, PDLIM4, ICAM2, CFB, FGB, REG1A, HSPA1A, LDLRAD4, PDZRN3, DNAJB4, GPX7, FGG, C14orf132, STEAP1, ACSL3, PEG10, SPARC, AZIN1, THBS1, ZNF706,
ACSL1, ST6GAL1, CD200, TRPS1, SPINK1, OGN, ALOX5, PALMD, EIF4E2, RGS10, SERPINA5, HMGA1, GRB14, NCALD, MFAP5, SYT1, UCHL1, DHRS2, FXR1, PHLDA1, LPAR6, PLCL1, NUDT4, SORBS1, HSPH1,
IPO13, RNASET2, GMPS, STC1, CD93, TPPP3, GPR137B, ANK2, PIK3IP1, AHR, DKK1, IL6ST, FGF13, SLC19A2, SLC39A4, EPS8, ROBO1, ATP6V1H, DOK5, KLHL24, TNFAIP3, BBLN, TRIM8, SMC1A, ITIH5,
GABRP, ZNF185, TMC5, IRS1, CYBA, ZBTB18, FAM171A1, XIC, MX1, TMX4, NEFM, SNHG32, GREB1, CLDN10, MAOA, MLF1, CLDN5, SAT1, PRKCA, ABCC5, TEX10, UGCG, HSPB1, MAFB, GEM,
PABPC3, MYH11, KCNJ16, TSPYL5, SYBU, FRMD4A, MT1F, ST3GAL6, CHRDL1, SORBS2, BMP4, NR2F2, QPRT, C3, MMD, CAPN6, YPEL5, SORL1, ALB, THSD7A, DACT1, EFEMP1, NEAT1, HOMER1, AGR2,
PSPC1, ZBTB10, EMILIN1, LRRFIP1, PTBP2, WBP1L, LYN, GNG5, ELOVL2, FAM111A, SP100, SOBP, NID2, MUC5AC, POU2AF1, PRRG1, PDE1A, DPYD, ADIRF, OSBPL9, LZTS3, HS3ST2, ERCC5, LGALS3, ZFP36L2,
RDH11, BIRC3, RRAGD, GLDC, N4BP2L2, ACTA2, FOSB, ZMAT3, PABPC4, CD4, CCN2, ZFPM2, ANXA1, OGDHL, ATP6V1B1, EMP1, ITM2C, GOLGA8H, PLAAT4, EYA2, MME, LAMA2, NHS, CLDN8, ARID4A

Gene list: ENTPD3
ectonucleoside triphosphate diphosphohydrolase 3 (NCBI Entrez Gene Database, 956)
Link: https://ncbi.nlm.nih.gov/gene/956
